Organism: Mus musculus
Source: Enrichr library RNAseq Automatic GEO Signatures Mouse
Set type: genes differentially expressed between conditions of a GEO RNA-seq study

Up-regulated or higher (250):
Aatf, Abcf2, Adat2, Adpgk, Agtrap, Ahsa1, Apex1, Arfip2, Asrgl1, Atad3a, Rad54l, Axin2, Bag2, Baz1b, Bcor, Bend3, Bltp3a, Bsn, Bst2, Bysl, Bzw2, C1qbp, Cbx6, Ccdc22, Ccne1,
Cdc6, Cdca7, Cdk4, Cep68, Cgas, Chaf1a, Chlsn, Chst11, Cinp, Clspn, Ctps1, Cyp1a1, Ahrr, Cyp1b1, Ddx18, Ddx20, Ddx21, Ddx27, Ddx31, Ddx51, Ddx56, Dhodh, Dhx33, Dipk1b, Dkc1, Dnajc11,
Dph1, Dtl, Dus1l, E2f6, Ecd, Eef2kmt, Eif2b1, Eif2b3, Eif3g, Elp1, Elp3, Etv6, Exo1, Exosc2, Fam20c, Fam222a, Fance, Fastkd2, Fignl1, Fsaf1, Ftsj3, G3bp1, Galc, Galk1, Gart,
Gemin5, Gemin6, Gm14494, Gnl2, Gnl3, Gpatch4, Grwd1, Hars1, Heatr1, Heatr3, Hells, Hgh1, Hira, Hspa9, Hspbap1, Htra2, Hunk, Ilf3, Imp4, Impa2, Ints11, Isg20l2, Itpa, Kat2a, Knop1,
Ky, Larp1, Lrpprc, Mat2a, Mdn1, Mesd, Mettl13, Mettl16, Mgme1, Mns1, Mre11a, Mrps27, Mrto4, Msh6, Mtbp, Mthfd1, Mthfd2, Mtrr, Mybbp1a, Naa25, Nat10, Nip7, Nkrf, Nle1, Nob1,
Noc2l, Nol10, Nol9, Nolc1, Nop14, Nop16, Nop2, Nop56, Nsun2, Nucleolin, Nup155, Nup43, Nxn, Orc1, Orc2, Orc6, Paip2b, Parp1, Pcdhgc3, Pdcd11, Pes1, Pfas, Pla2g12a, Pms2, Poldip2,
Polr1a, Rpa2, Polr1b, Polr1c, Polr1e, Polr1g, Polr2b, Polr2h, Polr3e, Polr3h, Pop1, Ppif, Ppm1g, Ppp1r8, Pprc1, Prmt5, Prmt7, Prpf31, Lars1, Pum3, Pus7, Pwp1, Pwp2, Pycr2, Rasa3, Rbm28,
Rbm38, Rbmxl1, Rcc1, Rcc1l, Riox1, Rnf157, Rpap3, Rpl7l1, Rpusd2, Rrp15, Rrp1b, Rrp8, Ruvbl1, Sdr42e1, Set, Sf3a3, Shmt1, Shmt2, Shq1, Sigmar1, Slc19a1, Rfc1, Slc1a5, Slc38a1, Soat1, Spring1,
Srm, Stoml2, Swap70, Tbc1d4, Tcf7, Tfdp1, Tfrc, Tgfbr2, Thoc3, Thumpd1, Timeless, Timm10, Tmem266, Tmem268, Topbp1, Trim37, Trip13, Trmt2a, Trmt6, Trmt61a, Tsen2, Tsr1, Tsr2, Tut1, Uck2,
Umps, Utp14a, Utp15, Utp20, Vma22, Wdhd1, Wdr12, Wdr3, Wdr36, Wdr43, Wdr5, Wdr55, Wdr74, Wdr77, Xpo5, Xxylt1, Yars1, Zfp553, Zfp599, Zmynd19, Znrf3, Zpr1

Down-regulated or lower (250):
Gnaq, Gjb1, Epas1, Il34, Arhgef2, Liph, Ccdc71l, Oasl1, Atosb, Chmp1b, Styk1, Arpc5, Dgat2, Ypel5, Il10rb, Smim14, Tmc6, Nedd4l, Dsc2, Stxbp3, Mal2, Slc35d1, Gata6, Osbp, Bcl6,
Clca4a, Dop1b, Dnm2, Atxn7, Tmem181a, Rbm47, Il5ra, Dqx1, Runx2, Entpd7, Rfxank, Lrrc75a, Eps8, Sphk1, Bsdc1, Cldn23, Atg13, Psen1, Ube2h, Smap1, Usp35, Mcu, C1galt1, Abhd2, Lxn,
Kalrn, AW549877, Gcnt4, Fam3b, Abi1, Mxd4, Mall, Plk3, Nfat5, Btg1, Alcam, Bag3, Nid1, Cap1, Elmo3, Srsf5, Xbp1, Batf2, Mcur1, Cflar, Fam13b, Plscr1, Ndrg1, Cab39, Cav2,
Ing4, Sema6d, Mfhas1, Inpp4a, Lgals8, Fam135a, Osbpl2, Ppp2r5b, Efnb2, Dlg3, Ttc16, Kctd9, B4galt1, Ppp1r13b, Bcl2l2, Akap8l, Vamp2, Adamtsl4, Lasp1, Coro2a, Sel1l, Mical2, Ly6m, Dst, Calm2,
Myzap, Arhgap42, Ctse, Creb3l2, Agpat2, Wasl, Fblim1, Plekha5, Tmt1a, Lima1, Rnf144b, Tcp11l2, Il1a, Syk, Zmiz1, Chd9, Igsf5, Hbp1, Gramd1b, Stambp, Fam110c, Dgka, Sqor, Metrnl, Hycc1,
Izumo4, Samd9l, Tnfrsf1a, Stim2, Gramd2a, Parp3, Esyt2, Cx3cl1, Fkbp5, Carmil1, Pitpnm3, Fzd5, Stx5a, Atp6v0a1, Parp4, Leng9, Gtpbp2, Ksr1, Tom1l1, Vsig1, Ifngr2, Apobec1, Enox2, Cd55, Spns2,
Crbn, Eps8l3, Dync1i2, Phf1, Ccdc9b, Stat2, Srxn1, Myo15b, Capn8, Mfsd2a, Sgk2, Lysmd3, Abr, Nfkbiz, Gcnt2, Ifngr1, Ret, Nacc2, Dusp6, Irf2, Nlrc4, Cdk18, Tcf7l2, Casz1, Serpinb1a,
Ticam1, Nt5e, Camk2d, Rnasel, Prr13, Prkcd, Prrc1, Ngly1, Hmgcs1, Tax1bp3, Lyn, Sack1f, Crebrf, Fdft1, Slain2, Rab5a, Tmem253, Pttg1ip, Erbb2, Reps2, Cxadr, Pxdc1, Tob1, Krt20, Sack1e,
Abtb1, Il13ra1, Purb, Gml2, Tango2, Msmo1, Ccdc186, Galnt6, Cidec, Eepd1, Cpeb2, Arhgap17, Dyrk1b, Onecut2, Tle4, Xiap, Rsrp1, Ccn2, Chst4, Mnmip1, Eps8l2, Gpa33, Cep85, Frat2, Frmpd1,
Ccng2, Mxd1, Klf3, Trim15, Zfp36, Tdrd7, Atat1, Gcnt3, Atp10b, Zbtb7b, Lurap1l, Snapc5, Stom, Adamts15, Trim26, Usp33, Ncoa4, Zkscan3, Itpripl2, Cilk1, Clca3a1, Zmym5, Cdh17, Wipf1, Mylk

Set: Regenerative Landscape Organoids Bulk GSE134755 1
Study: GSE134755
